Organism: Homo sapiens
Source: Enrichr library HDSigDB Human 2021
Set type: gene signatures collected for Huntington's disease research
Resource: https://www.hdinhd.org/

Genes (1726):
AAK1, AASS, ABCA1, ABCC4, ABCG1, ABHD2, ABHD3, ABI2, ABL2, ABLIM3, ABR, ACACA, ACACB, ACAP2, ACBD6, ACER2, ACER3, ACIN1, ACSL3, ACSL4, ACSS2, ACTN1, ACTN4, ACVR1, ACVR2A,
ADAM17, ADAM9, ADAMTS1, ADAMTS9, ADAMTSL3, ADCY9, ADD1, ADGRB3, ADGRG6, ADGRL1, ADGRL2, ADGRL3, ADIPOR2, ADNP, ADNP2, AEBP2, AFAP1L1, AFDN, AFF1, AFF3, AFF4, AGAP1, AGAP3, AGFG1, AGO2,
AGO3, AGPAT4, AGTPBP1, AHCTF1, AHCYL1, AHCYL2, AHDC1, AHI1, AHNAK, AHSA1, AK3, AKAP13, AKT2, AKT3, ALPK1, AMN1, ANAPC16, ANK2, ANKH, ANKIB1, ANKRD10, ANKRD11, ANKRD12, ANKRD13C, ANKRD17,
ANKRD28, ANKRD33B, ANKS1A, ANO2, ANO5, ANO6, ANP32A, ANP32CP, ANXA11, ANXA4, AP1G1, AP2A2, AP2B1, AP3B1, APP, ARAP2, ARAP3, ARB2A, ARFGAP3, ARFGEF2, ARHGAP10, ARHGAP21, ARHGAP23, ARHGAP26, ARHGAP29,
ARHGAP32, ARHGAP35, ARHGAP42, ARHGAP5, ARHGEF12, ARHGEF3, ARHGEF7, ARID1A, ARID1B, ARID2, ARID4A, ARID4B, ARID5A, ARID5B, ARIH1, ARIH2, ARL15, ARL5B, ARL8B, ARMH3, ARPC2, ARRB1, ARRDC3, ASAP1, ASCC1,
ASH1L, ASPH, ASRGL1, ASXL1, ASXL2, ATAD2B, ATE1, ATF2, ATF3, ATF6, ATF7IP, ATG10, ATG4B, ATG7, ATN1, ATOH8, ATP10D, ATP11A, ATP11B, ATP11C, ATP13A3, ATP1B3, ATP2A2, ATP2B4, ATP2C1,
ATP8B1, ATP8B2, ATP9A, ATRX, ATXN1, ATXN2, AUTS2, AVEN, AZIN1, B4GALT5, BACE2, BAG3, BANP, BAZ1A, BAZ1B, BAZ2A, BAZ2B, BBS9, BBX, BCAR1, BCAR3, BCAS3, BCL2, BCL2L1, BCL6,
BCLAF1, BCR, BEND7, BIRC6, BIRC8, BLCAP, BNC2, BNIP2, BNIP3L, BOC, BPTF, BRAF, BRD4, BRWD1, BRWD3, BSG, BTBD7, BTRC, C1GALT1, C2CD2, CA8, CAB39, CAB39L, CABIN1, CACHD1,
CACNA1C, CACNA2D1, CACYBP, CADPS2, CALCOCO2, CALCRL, CAMK1D, CAMK2D, CAMKMT, CAMSAP2, CAMTA1, CAP2, CAPZB, CARHSP1, CARMIL1, CASK, CASP4, CASP5, CAST, CAVIN1, CBFA2T2, CBL, CBLB, CCAR1, CCDC149,
CCDC50, CCDC85A, CCDC85C, CCDC88A, CCDC91, CCND3, CCNL1, CCNT2, CCNY, CCSER1, CCT4, CD99, CDC27, CDC42BPA, CDC42BPB, CDC42SE2, CDC7, CDH11, CDH2, CDH20, CDH23, CDK13, CDK14, CDK19, CDK5RAP2,
CDK8, CDKAL1, CDKL1, CDKN1A, CDR2, CDYL, CEACAM19, CECR2, CELF1, CEMIP2, CEP112, CEP152, CEP170, CEP350, CERS4, CERS6, CFLAR, CGAS, CGNL1, CHD1, CHD2, CHD3, CHD7, CHIC2, CHMP4B,
CHMP4BP1, CHORDC1, CHPT1, CHRNA5, CHST11, CHST15, CHSY1, CLASP1, CLASP2, CLASRP, CLCN5, CLEC16A, CLIC4, CLINT1, CLIP1, CLIP2, CLK1, CLMN, CLOCK, CMIP, CNKSR3, CNN3, CNNM2, CNOT12, CNOT2,
CNOT6L, CNST, CNTNAP3, CNTNAP3B, CNTNAP3C, COG5, COG7, COL19A1, COL5A3, COL8A1, COP1, CORO1C, CPD, CPEB2, CPEB3, CPEB4, CPM, CPNE8, CRADD, CRBN, CREB5, CREBBP, CREBRF, CREM, CRIM1,
CRIP2, CRISPLD2, CRK, CRTC1, CRY1, CSDE1, CSGALNACT1, CSMD1, CSNK1A1, CSNK1E, CSNK1G3, CSNK2A1, CSNK2A3, CTBP2, CTDSPL2, CTIF, CTNNA1, CTNNA3, CTNND1, CTTN, CTTNBP2, CTTNBP2NL, CUL3, CUX1, CWF19L2,
CYB5R3, CYLD, CYP20A1, CYP39A1, CYTH1, DAAM2, DAB2IP, DAZAP1, DCAF5, DCAF6, DCP1A, DCUN1D4, DDX10, DDX17, DDX3X, DDX6, DEAF1, DEDD2, DEK, DENND1A, DENND2A, DENND3, DENND4A, DENND4C, DENND5A,
DENND5B, DGKE, DGKH, DHFR, DHFR2, DHRSX, DHX15, DIAPH1, DICER1, DIP2A, DIP2B, DIP2C, DISC1, DLC1, DLG1, DLGAP4, DMD, DNAAF9, DNAJA1, DNAJA4, DNAJB1, DNAJB2, DNAJB6, DNAJC3, DNAJC5,
DNAJC7, DNM2, DNM3, DNMT1, DOC2B, DOCK1, DOCK10, DOCK4, DOCK6, DOCK7, DOCK9, DOK5, DPP10, DPYSL2, DRAM1, DRC8, DTNA, DTNBP1, DUSP16, DYM, DYNC1H1, DYRK1A, DYSF, EBF1, EBF4,
ECE1, ECT2, EDIL3, EEA1, EFCAB3, EFEMP1, EGFR, EGLN1, EHBP1, EHBP1L1, EHD2, EHMT1, EIF4EBP2, EIF4G3, ELAVL1, ELF2, ELK4, ELL, ELL2, ELMO1, ELOVL5, ELP4, EML4, EMSY, ENAH,
ENPP2, ENSA, ENTPD1, EP300, EPB41, EPB41L3, EPB41L4A, EPB41L5, EPC2, EPHA4, EPS15, EPS15L1, EPS8, ERBIN, ERGIC1, ERO1A, ESYT2, ETFA, ETNK1, ETV6, EVA1C, EVL, EWSR1, EXOC4, EXOC5,
EXOC6, EZR, FAM107B, FAM117B, FAM124A, FAM13A, FAM168B, FAM193A, FAM193B, FAM219A, FAM222B, FAM241A, FANCC, FANCI, FANCL, FAT4, FBRSL1, FBXL17, FBXL20, FBXL5, FBXL7, FBXO11, FBXO28, FBXO31, FBXO42,
FBXW7, FCHO2, FCHSD2, FDFT1, FER, FERMT2, FES, FGD5, FGFR1, FHIT, FKBP4, FKBP5, FLNB, FLOT2, FLVCR2, FMNL2, FN1, FNBP1, FNDC3B, FOSL2, FOXK1, FOXK2, FOXN3, FOXO1, FOXO3,
FOXP1, FRMD3, FRYL, FTO, FURIN, FXR1, FYN, G3BP1, GAB1, GABARAPL1, GABARAPL3, GABPB1, GAK, GALNT10, GALNT18, GAN, GAPVD1, GATAD2A, GATAD2B, GBE1, GBF1, GBP1, GBP2, GBP3, GCH1,
GCLC, GCNT2, GFAP, GFPT1, GIGYF2, GIPC2, GJA1, GKAP1, GLG1, GLIS3, GLS, GMDS, GNA13, GNA14, GNAQ, GNB1, GNG12, GOLGA3, GOLGA4, GOLPH3, GON4L, GPBP1, GPBP1L1, GPC6, GPHN,
GPI, GRB10, GRK5, GSE1, GSK3B, GULP1, GYS1, HAT1, HBP1, HBS1L, HDAC4, HDAC8, HDLBP, HELZ, HERC1, HERC4, HIBCH, HIF1A, HIF3A, HILPDA, HIP1, HIPK1, HIPK2, HIPK3, HIVEP2,
HK1, HMBOX1, HMGCS1, HNRNPC, HNRNPCL1, HNRNPCL2, HNRNPCL4, HNRNPH1, HNRNPU, HOOK3, HP1BP3, HPRT1, HS3ST2, HSD17B12, HSD17B4, HSD17B7, HSP90AA1, HSP90AA4P, HSP90AB1, HSP90AB3P, HSPA1B, HSPA4, HSPA4L, HSPA9, HSPB1,
HSPB8, HSPD1, HSPH1, HUWE1, ICAM1, IFNAR1, IFNGR2, IFRD1, IGF2BP2, IGF2R, IKBKB, IL15, IL1R1, IL1RAP, IL1RAPL1, IL3RA, IL4R, IL6R, IL6ST, INF2, INO80D, INPP4B, INPP5A, INPP5D, INPP5F,
INSIG1, INSR, INTS3, INTS6, IQCJ-SCHIP1, IQGAP1, IQSEC1, IRAK2, IRAK3, IRF1, IRF2, IRF2BP2, IST1, ITGA10, ITGA2, ITGA5, ITGAV, ITPKB, ITPKC, ITPR2, ITPR3, ITPRIP, ITSN1, ITSN2, JADE1,
JADE2, JAK1, JAZF1, JDP2, JMJD1C, KANK2, KANSL1, KANSL1L, KAT2B, KAT6A, KCND3, KCNT2, KCTD8, KDM2A, KDM3A, KDM3B, KDM4B, KDM4C, KDM5A, KDM6A, KHDRBS1, KIAA0232, KIAA1549, KIAA1671, KIF13A,
KIF13B, KIF16B, KIF1B, KLF12, KLF6, KLF7, KLF9, KLHL24, KLHL29, KMT2A, KMT2C, KMT2E, KPNA1, KPNA6, KPNB1, KSR1, KTN1, L3MBTL3, LAMA5, LAMC1, LARGE1, LARP1, LARP4, LCOR, LCORL,
LDB2, LDLR, LDLRAD3, LEMD3, LENG8, LEPR, LHFPL2, LHFPL6, LIMCH1, LIMK2, LIMS1, LINGO1, LITAF, LMBR1, LMTK1, LNPEP, LOXL2, LPIN2, LPP, LRBA, LRCH1, LRCH3, LRIG1, LRP11, LRRC1,
LRRFIP1, LRRFIP2, LSM14A, LSS, LUC7L, LUC7L3, LY96, LYST, MACF1, MACROD2, MAD1L1, MAFF, MAGI1, MAGI2, MAGI3, MALT1, MAN1A1, MAN1A2, MAN1C1, MAN2A1, MAN2C1, MAP2K1, MAP2K3, MAP2K4, MAP2K5,
MAP2K7, MAP3K13, MAP3K14, MAP3K2, MAP3K20, MAP3K3, MAP4K3, MAP4K4, MAP7, MAPK1, MAPK10, MAPK1IP1L, MAPK8IP3, MAPKBP1, MAPRE2, MARK3, MARK4, MAVS, MB21D2, MBD2, MBD3, MBD5, MBNL1, MBNL2, MBOAT7,
MBP, MBTD1, MCF2L, MCPH1, MCTP1, MCU, MDM4, ME1, MECOM, MED13, MED13L, MERTK, MFAP3, MFGE8, MFSD11, MGAT1, MGAT4A, MGAT5, MIB1, MICAL3, MICU1, MID1, MIMS1, MINK1, MIPOL1,
MKLN1, MKNK2, MLKL, MLLT10, MLLT3, MLLT6, MNDA, MOBP, MORC3, MORF4L1, MPDZ, MPRIP, MROH1, MRPL1, MRPS6, MSI2, MSN, MSRA, MSX1, MT-ATP6, MT-ATP8, MT-CO2, MT-ND1, MT-ND2, MT-ND3,
MT-ND4, MT-ND4L, MT-ND5, MT1X, MT2A, MTA3, MTHFD1L, MTHFR, MTMR12, MTMR3, MTUS2, MXD1, MXD4, MXI1, MYCBP2, MYH9, MYO1B, MYO1D, MYO1E, MYO5C, MYO9A, MYO9B, MYOF, N4BP2L1, N4BP2L2,
NAA15, NAA16, NAA25, NAA50, NACC2, NADK2, NAMPT, NAP1L1, NASP, NAV1, NAV2, NBEA, NCAM2, NCKAP1, NCKAP5, NCOA1, NCOA2, NCOA3, NCOA6, NCOA7, NCOR1, NCOR2, NDRG1, NEBL, NECTIN2,
NECTIN3, NEDD4, NEDD4L, NEK7, NEMF, NF1, NFAT5, NFATC2, NFATC3, NFIA, NFIB, NFIC, NFIL3, NFKB1, NGLY1, NHS, NHSL1, NHSL3, NID1, NIPBL, NISCH, NKTR, NLGN1, NLK, NMT2,
NOP58, NOTCH1, NOVA1, NOVA2, NPAS2, NPAS3, NPEPPS, NPLOC4, NR2C2, NR2F2, NR3C2, NR4A1, NREP, NRF1, NRIP1, NRP1, NSD2, NSMCE2, NSUN6, NT5C2, NTRK3, NUAK1, NUCB1, NUDCD1, NUDT4,
NUFIP2, NUMA1, NUMB, NUP153, NUP205, NUP98, NXN, OBSCN, OCLN, OGT, OPA1, OPA3, OPHN1, OSBPL10, OSBPL1A, OSBPL3, OSBPL5, OSBPL8, OSBPL9, OSMR, OTUD7B, OTULIN, OXSR1, P4HA1, P4HA2,
PACS1, PACS2, PACSIN2, PAFAH1B1, PALD1, PALM, PAM, PAN3, PANK2, PAPOLA, PARD3, PARD6G, PARP11, PARP9, PARVB, PATJ, PAWR, PBRM1, PBX1, PCBP2, PCCA, PCDH7, PCDH9, PCGF3, PCGF5,
PCM1, PCNT, PCNX1, PDE10A, PDE1C, PDE4D, PDE8A, PDGFC, PDK1, PDK4, PDLIM5, PDPK1, PDPK2P, PDS5A, PDS5B, PDSS2, PDZD2, PDZRN3, PEA15, PEAK1, PECAM1, PELI1, PELI2, PER1, PEX5L,
PFKFB3, PGK1, PGS1, PHACTR4, PHC3, PHF10, PHF2, PHF20, PHF21A, PHF3, PHIP, PHLDB2, PHLPP1, PI4KA, PIAS1, PIAS2, PICALM, PIEZO1, PIGN, PIK3C2A, PIK3C2B, PIK3CA, PIK3R1, PIKFYVE, PIP4K2A,
PIP5K1B, PIP5K1C, PITPNA, PITPNB, PITPNC1, PITPNM2, PKP4, PLAUR, PLCB1, PLCB4, PLCG2, PLCXD3, PLEKHA1, PLEKHB2, PLEKHG1, PLEKHH2, PLIN2, PLOD1, PLOD2, PLOD3, PLPP1, PLS3, PLSCR4, PLXDC2, PMEPA1,
PNISR, PNPLA6, POC1B, PODN, POFUT4, POGZ, POLA1, POLB, POU2F1, PPA2, PPARA, PPARD, PPFIA1, PPFIBP1, PPM1D, PPM1F, PPM1H, PPM1K, PPM1L, PPP1CB, PPP1R12B, PPP1R13B, PPP1R15A, PPP1R16B, PPP1R9A,
PPP2CB, PPP2R1B, PPP2R2A, PPP2R2B, PPP2R2D, PPP2R5A, PPP2R5C, PPP2R5E, PPP3CA, PPP4R1, PPP4R2, PPP4R3B, PPP6R2, PPP6R3, PPTC7, PRDM2, PRELID2, PRKACB, PRKAR1A, PRKCA, PRKCE, PRKCH, PRKD2, PRKDC, PRKG1,
PRKN, PRKRIP1, PRKX, PRKY, PRR14L, PRR5L, PRRC2B, PRRC2C, PSEN1, PSME4, PSPC1, PTBP2, PTBP3, PTEN, PTGES3, PTH1R, PTK2, PTMS, PTP4A2, PTPA, PTPN12, PTPN13, PTPN14, PTPRA, PTPRD,
PTPRE, PTPRK, PTPRM, PUM1, PUM2, PUS7, PXN, PYHIN1, QKI, QRICH1, RAB11FIP3, RAB1A, RAB21, RAB27A, RAB2A, RAB30, RAB31, RAB3GAP1, RAB7A, RAB8B, RABGAP1, RABGAP1L, RAD51B, RAF1, RAI1,
RAI14, RALGAPA2, RALGPS2, RALY, RANBP3, RANBP9, RANGAP1, RAP1A, RAP1B, RAP1BL, RAPGEF1, RAPGEF2, RAPGEF3, RAPGEF4, RAPGEF5, RARB, RASA2, RASGEF1B, RASSF3, RB1CC1, RBFOX2, RBM14, RBM14-RBM4, RBM17, RBM33,
RBM5, RBM6, RBMS1, RBMS2, RBPJ, RBPMS, RCOR1, RDX, REEP3, REL, RELB, RELL1, RERE, REV3L, RFX3, RGS12, RGS5, RHEB, RHOJ, RHOQ, RICTOR, RIMS2, RIN2, RLIM, RND3,
RNF115, RNF144B, RNF145, RNF152, RNF169, RNF185, RNF213, RNF216, RNF217, RNF220, RNF24, RNGTT, RNLS, ROCK1, ROCK2, RORA, RPGR, RPH3AL, RPL13A, RPRD1A, RPS6KA2, RPS6KA3, RPS6KA5, RPTOR, RRBP1,
RREB1, RSBN1L, RSF1, RSRC1, RTN1, RTN4, RUFY1, RUFY3, RUVBL2, RXRA, RYBP, RYK, SAFB2, SAMD5, SAMD8, SAMTOR, SASH1, SBF2, SBNO1, SBNO2, SCAF11, SCAF4, SCAPER, SCARB1, SCFD1,
SCHIP1, SCYL2, SDCBP, SDCCAG8, SDK1, SEC23A, SEC24A, SEC24B, SEC24D, SEC63, SEM1, SEMA3F, SEMA6A, SEMA6B, SERINC5, SERPINH1, SESN3, SESTD1, SETBP1, SETD2, SETD5, SFMBT1, SFMBT2, SFSWAP, SGIP1,
SGMS1, SGPP2, SH3BP2, SH3GL1, SH3KBP1, SH3RF3, SHC2, SHOC2, SHROOM1, SHROOM2, SIK2, SIK3, SIN3A, SIPA1L1, SIPA1L2, SIPA1L3, SIRAL2, SKI, SLBP, SLC10A7, SLC16A2, SLC17A5, SLC19A3, SLC1A1, SLC22A23,
SLC23A2, SLC25A13, SLC25A29, SLC25A37, SLC26A2, SLC26A3, SLC27A6, SLC2A14, SLC2A3, SLC30A10, SLC37A3, SLC38A10, SLC38A2, SLC39A11, SLC39A8, SLC44A1, SLC71A2, SLC7A11, SLC9D1, SLCO3A1, SLCO4A1, SLFN11, SLFN13, SLMAP, SMAD1,
SMAD3, SMAD7, SMAD9, SMARCA2, SMARCA4, SMARCC1, SMARCC2, SMCHD1, SMG1, SMG6, SMYD3, SNAP23, SNCA, SND1, SNTB2, SNTG2, SNX1, SNX13, SNX25, SNX29, SNX29P2, SNX3, SNX6, SNX9, SOCS2,
SOCS5, SOD2, SORBS1, SORT1, SOS1, SOS2, SOX5, SP1, SPACA6, SPATA6L, SPATS2, SPEN, SPG7, SPIDR, SPNS2, SPPL3, SQSTM1, SREBF1, SREBF2, SRGAP2, SRGN, SRPK1, SRPK2, SRRM2, SRSF4,
SSBP3, SSH1, SSH2, ST13, ST13P4, ST13P5, ST18, ST3GAL1, ST3GAL2, ST3GAL6, ST6GAL1, ST6GALNAC3, ST7, ST8SIA6, STAB1, STAG1, STAG2, STARD13, STARD4, STARD7, STAT2, STAT3, STAT5B, STAU1, STAU2,
STIP1, STK3, STK38, STOX2, STPG2, STRN3, STX3, STX5, STX6, STX8, SUFU, SUGP2, SUGT1, SULF2, SUSD6, SUZ12, SVIL, SYNE2, SYNJ2, SYNPO2, SYNRG, SYTL4, SZRD1, TAF1, TAF15,
TAF1L, TANC1, TANGO6, TAOK1, TAOK3, TAPBP, TAX1BP1, TBC1D1, TBC1D15, TBC1D2, TBC1D22A, TBC1D5, TBC1D8, TBCD, TBCK, TBL1X, TBL1XR1, TBL1Y, TCAF2, TCAF2C, TCAIM, TCF12, TCF25, TCF4, TCF7L1,
TCF7L2, TCP1, TEAD1, TEC, TENT4A, TENT4B, TESK2, TET2, TFG, TFPI, TGFB2, TGFBR3, THADA, THOC2, THRB, TIAL1, TIAM2, TIMM23, TIMM23B, TJP1, TLE3, TLK2, TLL1, TMEM123, TMEM131,
TMEM135, TMEM165, TMEM184B, TMEM245, TMEM255B, TMEM41B, TMEM47, TMEM51, TMEM63A, TMEM65, TMEM87B, TMOD3, TMTC2, TMTC4, TNFRSF10A, TNFRSF10B, TNFRSF10C, TNFRSF10D, TNFRSF1A, TNFSF13B, TNKS, TNPO1, TNPO3, TNRC18, TNRC6B,
TNS1, TNXA, TNXB, TOP1, TOP2B, TOX, TPD52L1, TPM1, TPM4, TPST1, TPST2, TPTEP2-CSNK1E, TRA2A, TRA2B, TRAF6, TRAK1, TRAM2, TRAPPC9, TRIM2, TRIM24, TRIM26, TRIM44, TRIM56, TRIO, TRIP12,
TRPC4AP, TRPM4, TRPM6, TRPM7, TRRAP, TSC22D3, TSHZ1, TSHZ2, TSLIG1, TSPAN14, TSPAN9, TSPYL2, TTBK2, TTC19, TTC27, TTC28, TTC3, TTC7A, TTC7B, TTLL5, TTLL7, TTYH3, TULP4, TWSG1, TXNIP,
TYW1, TYW1B, UACA, UBA6, UBAC2, UBAP1, UBAP2, UBE2B, UBE2D3, UBE2E1, UBE2E2, UBE2G1, UBE2H, UBE2J1, UBE2K, UBE2R2, UBE2Z, UBE3C, UBE4B, UBL3, UBN2, UBQLN1, UBR1, UBR2, UBR3,
UBR4, UBR5, UBTD1, UGCG, UGP2, UHRF2, UNC5C, USP10, USP22, USP24, USP3, USP31, USP32, USP34, USP40, USP47, USP48, USP53, USP6, USP6NL, USP7, USP9X, USPL1, UST, UTRN,
UVRAG, VAPA, VCL, VMP1, VOPP1, VPS13A, VPS13B, VPS13C, VPS13D, VPS53, VPS54, VPS8, VTI1A, VWF, WAC, WAPL, WBP1L, WDFY1, WDFY2, WDFY3, WDR13, WDR26, WDR33, WDR35, WDR45B,
WDR59, WDR7, WDR70, WIPF2, WLS, WNK1, WTAP, WWOX, WWP1, WWTR1, XIAP, XKR6, XPO1, XRN1, XRN2, YAP1, YBX3, YIPF4, YLPM1, YPEL2, YTHDC1, YTHDF2, YWHAG, YY1, YY1AP1,
ZBTB1, ZBTB16, ZBTB18, ZBTB20, ZBTB38, ZBTB46, ZBTB7A, ZC3H7B, ZC3HAV1, ZCCHC14, ZCCHC2, ZCCHC24, ZCCHC7, ZDHHC14, ZDHHC17, ZEB1, ZER1, ZFAND2A, ZFAND3, ZFP36L1, ZFR, ZFYVE28, ZFYVE9, ZHX2, ZIC1,
ZMIZ1, ZMYM2, ZMYND11, ZMYND8, ZNF106, ZNF148, ZNF292, ZNF407, ZNF423, ZNF451, ZNF516, ZNF521, ZNF532, ZNF608, ZNF609, ZNF638, ZNF644, ZNF652, ZNF654, ZNF791, ZNRF1, ZNRF3, ZRANB1, ZSWIM5, ZSWIM6,
ZXDC

Set: Genes Up-Regulated In Endothelial Cells Of HD Patients Vs Control PMID32681824
Study: PMID:32681824
